Organism: Homo sapiens
Source: Enrichr library RummaGEO DrugPerturbations 2025
Set type: genes differentially expressed after treatment with a drug or compound
Resource: https://rummageo.com/

Up-regulated or higher (1035):
AASDH, ABCA2, ABCB6, ABCC6, ABHD17C, ABHD3, ABTB2, ACACA, ACIN1, ACO2, ACOT13, ACSL1, ACTR3C, ADAMTS6, ADAMTS9, ADAT2, ADCY9, ADD1, ADGRL1, ADORA2A, AGGF1, AGMAT, AHDC1, AHI1, AHRR,
AIDA, AIFM3, AJM1, AKAP17A, AKAP9, AKR1C1, AKR7A3, ALDH5A1, ALPK3, AMMECR1, ANAPC4, ANKH, ANKHD1-EIF4EBP3, ANKRD26, ANKRD33B, ANKRD63, ANKZF1, AP1M2, AP5M1, APBB1IP, APLP2, APPL2, ARF5, ARHGAP15, ARHGAP44,
ARHGEF18, ARHGEF2, ARID4A, ARL11, ARL14EP, ARMC8, ARTN, ASCC2, ASPNAT, ATF7, ATF7IP2, ATG12, ATG16L1, ATG9A, ATL3, ATP13A2, ATP5F1A, ATP5IF1, ATP6V1C2, ATPSCKMT, ATXN1, ATXN2, B3GNT8, BAG2, BASP1,
BCAR1, BCKDHA, BCL2, BEND5, BEST1, BEX2, BICD2, BICDL1, BIN2, BLOC1S5, BMAL2, BMP8A, BMP8B, BOD1, BPNT1, BRD4, BRD9, BRIP1, BTAF1, BTN1A1, BTN3A1, BTN3A3, C10orf53, C18orf54, C19orf25,
C1QTNF3, C9orf40, CADM1, CALM1, CAMKK2, CAPZB, CARD11, CARD6, CARD8, CARMIL2, CASP6, CASP8AP2, CATSPER2, CBFA2T3, CBX2, CBX7, CBX8, CCDC117, CCDC125, CCDC127, CCDC169, CCDC180, CCDC32, CCDC51, CCDC60,
CCDC66, CCDC77, CCDC78, CCDC88B, CCDC92, CCDC93, CCL28, CCN5, CCNE1, CCNG2, CCT5, CD109, CD164, CD300A, CD300LB, CDC50B, CDHR1, CDK9, CEBPD, CELA2B, CELSR3, CENPO, CEP152, CEP162, CEP250,
CEP43, CEP70, CEP72, CEP85, CEP89, CEP95, CEPT1, CERT1, CFAP263, CFAP44, CHD7, CHIC1, CHORDC1, CHRFAM7A, CIPC, CKMT1B, CLEC2D, CLHC1, CLK3, CLK4, CLN8, CLPTM1L, CLSTN2, CLTA, CNEP1R1,
CNOT2, CNOT8, CNTN4, CNTRL, COL8A2, COLEC11, COLGALT1, COLQ, COMMD3, COMMD3-BMI1, COX10, COX4I1, CPSF1, CPTP, CRAMP1, CSNK1G2, CSPG4, CTBP1, CTBP2, CTDP1, CTSL, CUL9, CUX2, CYB5R2, CYB5R3,
CYB5R5, CYTH4, DACH1, DBF4B, DBN1, DBNDD2, DCAF6, DDX60, DDX60L, DECR1, DEDD2, DENND2D, DENND5B, DEPDC7, DEPP1, DFFB, DHRS1, DHRS9, DIAPH1, DIDO1, DISP2, DLG1, DMXL1, DNAAF4, DNAAF5,
DNAJA4, DNAJB1, DNAJC1, DNAJC2, DNAJC21, DNHD1, DOCK2, DOCK4, DOP1A, DOT1L, DPP7, DROSHA, DSCAM, DTD1, DTX4, DUSP18, DUSP7, DVL3, DYM, DYNC1I1, DYSF, E2F8, EBPL, ECHDC2, ECM1,
EDA2R, EED, EEF1A2, EEF1B2, EGFL8, EHD1, EIF1AD, EIF3H, ELF2, ELOVL6, EMC10, ENDOG, EPHA1, EPHB4, EPHB6, EPOP, EPS8L2, ERAP2, ERBB3, ERCC6L2, ERFL, ESRRA, ETV6, EXO5, EXOC3,
EYA3, EZH1, FA2H, FAAP24, FAHD2B, FAM13B, FAM174B, FAM193A, FAM193B, FAN1, FASTKD1, FASTKD3, FBXL20, FBXO17, FBXO38, FBXO4, FBXO45, FCHSD1, FCSK, FGFBP3, FLYWCH1, FNBP1, FNTA, FOS, FOSL2,
FOXO4, FOXRED2, FSCN1, FUBP1, FUNDC2, FXR2, FZD5, FZD8, GABPB2, GABRA4, GABRB1, GAK, GALNT10, GALNT14, GALP, GATA2, GCHFR, GDNF, GFM2, GFOD2, GID4, GIGYF1, GIPC3, GIPR, GJB3,
GOLGA4, GOLGA6L9, GOLGA8A, GOLGA8H, GOLGA8K, GOLGA8M, GOLGA8R, GOLM2, GOLPH3, GOLPH3L, GPBP1, GPM6B, GPR160, GPX1, GPX7, GRAMD4, GSE1, GTF2E2, GTF2F1, GVQW3, H3-3B, HAUS7, HCN3, HDAC4, HDAC7,
HDAC9, HEBP2, HECTD2, HES6, HEYL, HGH1, HIGD2A, HINFP, HINT1, HLA-B, HLA-C, HLA-DOB, HMG20A, HMGN5, HMGXB3, HMX2, HMX3, HNRNPA0, HNRNPA1, HNRNPH1, HNRNPLL, HOMER3, HOMEZ, HOXA3, HOXA5,
HRH4, HS3ST3B1, HSD17B4, HSH2D, HSPA1B, HSPA4, HSPH1, HTATIP2, ICE1, IFNLR1, IGFBP7, IGIP, IGLL5, IGSF1, IGSF10, IGSF9B, IKBKB, IL12RB2, IL2RG, IL32, IL3RA, ILDR2, ILF3, INCENP, INF2,
ING1, INO80E, INPP5D, INTS13, INTS6, INTS8, IP6K1, IPPK, IQCE, IRF1, IRF2, ITGAL, ITPKB, ITPR3, ITPRIPL2, JADE2, JAG2, JARID2, JCAD, JRK, KATNAL2, KAZN, KCNC3, KCNN2, KCTD13,
KCTD7, KDM5B, KDM5D, KDM6B, KHDC4, KIAA0319, KIAA0753, KIF13B, KLHL23, KLHL24, KLHL29, KLHL4, KMT2B, KTN1, L3MBTL3, LANCL3, LAPTM4B, LBX2, LCN9, LCP2, LENG9, LETMD1, LGALS9, LILRA2, LIMK1,
LMAN2L, LMO4, LMO7, LNX2, LONRF3, LPAR2, LPCAT1, LPIN1, LRIF1, LRRC20, LRRC37A2, LRRC61, LRRC69, LRRC8B, LSM14B, LSP1, LTB, LUC7L, LYSMD3, LYSMD4, LZTS2, MACROD1, MAFK, MALT1, MAML1,
MAP3K11, MAP3K5, MAPK11, MAPK9, MARCHF6, MARCKSL1, MARF1, MAT2B, MATK, MBD1, MBD6, MED10, MED22, MEIOB, MEIS1, MELTF, MEST, MEX3A, MEX3D, MGMT, MIDN, MIER2, MINAR1, MIPEP, MITD1,
MLF1, MMAB, MNS1, MOCS2, MPO, MPST, MRI1, MRPL36, MRPS10, MRPS25, MRPS30, MRPS5, MRPS9, MRTFA, MS4A14, MSL3, MSL3B, MSX2, MT1H, MTG1, MTREX, MTRR, MUC19, MVK, MXD4,
MYCBP2, MYCBPAP, MYH13, MYH3, MYH7B, MZT2A, NAA15, NAA40, NACA, NAP1L5, NAT16, NAXE, NBDY, NBPF11, NBR1, NCALD, NCK2, NCKAP1L, NCOA3, NCOR2, NDRG3, NDUFAF7, NDUFB11, NDUFB7, NDUFS2,
NDUFS4, NDUFS6, NEFH, NEIL3, NFATC2, NFATC2IP, NFE2L3, NFIX, NFKBIL1, NFS1, NFYA, NHERF2, NHLRC2, NINL, NIPA1, NIPAL2, NIPBL, NKD2, NLRC5, NME4, NMUR1, NNT, NPC1, NPIPA8, NPIPB11,
NPIPB12, NPIPB13, NPPC, NPRL3, NREP, NRG4, NSA2, NSUN2, NUB1, NUMA1, NUSAP1, NVL, OCIAD2, OCLN, OFD1, OGG1, OPLAH, OPRK1, OSBP2, OTUD3, OTULIN, OXCT1, OXCT2, PABPC1, PAF1,
PAIP1, PAN3, PANK1, PARP10, PARP16, PARP8, PARVG, PAXX, PBXIP1, PCDHGA11, PCGF5, PCMTD1, PDCD2, PDCD6, PDE7A, PDP2, PDXK, PGAP4, PHC3, PHF12, PHF14, PHF8, PHKA2, PHLPP1, PIAS2,
PICK1, PIGM, PIK3R2, PIK3R3, PILRB, PITPNC1, PKN1, PKN3, PLAC8, PLCG1, PLCXD1, PLEKHA5, PLG, PLIN4, PLS1, PLXNB1, PLXNC1, PMFBP1, PML, PNISR, PNPLA4, PNRC1, PODXL2, POGZ, POLG2,
POLI, POLL, POLM, POLR2J3, POTEF, POU2F1, POU2F2, POU6F1, PPME1, PPP1R10, PPP1R11, PPP1R13L, PPP1R37, PPP1R3B, PPP1R3G, PPP3CB, PPWD1, PRAF2, PRDM10, PRDM13, PRDM4, PRDM6, PRDX2, PREB, PREX1,
PRG2, PRICKLE1, PRKRIP1, PRMT7, PRP4K, PRPF4, PRR14L, PRUNE2, PRXL2B, PSPN, PTBP2, PTGR3, PTK2, PTMA, PTPDC1, PTPN4, PTPN7, PTPRF, PTPRS, PURA, PXDN, QARS1, QRSL1, RAB11FIP4, RAB27A,
RAB6B, RABEP1, RABL6, RACK1, RAD17, RASSF7, RBBP8, RBKS, RBM14-RBM4, RBM39, RBM5, RCC1, RCSD1, RDH10, RDH13, REEP3, RELL2, RENBP, RERE, RETREG3, RFX1, RFX8, RHOBTB1, RICTOR, RIMOC1,
RIPK2, RMND5B, RNF138, RNF169, RNF227, RNF44, RNPC3, RPL11, RPL13A, RPL17-C18orf32, RPL21, RPL22, RPL23A, RPL26, RPL37, RPL6, RPLP1, RPP25, RPS12, RPS13, RPS15A, RPS23, RPS26, RPS6, RRAD,
RSRC1, RSRP1, RTL10, RTL8C, RUBCNL, S100PBP, SACK1G, SAFB2, SAMD10, SAMD4B, SAP30L, SAPCD2, SAR1B, SATB1, SATB2, SBF2, SCAP, SCLY, SCUBE1, SCYL2, SDHA, SDK2, SEL1L3, SEMA3A, SEMA6A,
SENP6, SENP7, SEPHS2, SEPTIN8, SERPINB2, SERPINI2, SETD1B, SETD5, SETD9, SETDB2, SFMBT1, SFMBT2, SGK3, SH2B1, SH3BP5L, SH3GLB2, SHANK1, SHISA2, SHISAL2A, SHOX2, SHQ1, SIGIRR, SIK2, SIMC1, SIRT7,
SKIDA1, SLC12A2, SLC12A7, SLC15A2, SLC15A4, SLC17A5, SLC1A3, SLC22A5, SLC27A2, SLC27A4, SLC2A5, SLC39A10, SLC39A3, SLC39A6, SLC41A3, SLC5A3, SLC8B1, SLC9A3, SLC9A7, SLF1, SLFN13, SLTM, SMAD1, SMAD2, SMAD4,
SMAD5, SMAD6, SMG7, SMIM20, SMIM44, SMIM8, SMYD2, SNAP25, SNX2, SOX4, SPAG6, SPATA7, SPG7, SPIN3, SPINK2, SPINT1, SPMIP4, SPRY1, SPRY3, SPTLC1, SREK1, SRGAP2, SRP14, SRPRA, SS18L1,
ST3GAL3, ST8SIA4, STARD3, STARD8, STARD9, STAT2, STAT5A, STK40, STMN3, STX18, STX8, SUB1, SUCNR1, SUPT20H, SURF2, SYCP2L, SYNGAP1, SYNJ1, SYNPO2, SYTL1, TAF1D, TAF5L, TANGO2, TAOK2, TARBP1,
TARS1, TASL, TBC1D32, TBC1D3L, TBCA, TBX6, TCERG1, TCF19, TCF20, TCF7L1, TCOF1, TDRD3, TECPR1, TEFM, TENT4A, TEPSIN, TES, TESK1, TET1, TGFBR3L, TGIF2, TGM5, THAP3, THEM6, THOC3,
THRA, THSD7A, TICAM1, TIFA, TIGD2, TJP3, TLE1, TLE3, TLE5, TLR6, TLX2, TMBIM1, TMCO4, TMEM102, TMEM156, TMEM181, TMEM235, TMEM237, TMEM63A, TMTC2, TNFAIP3, TNIP1, TNIP2, TNS3, TOB2,
TOP1MT, TOP3B, TOR1AIP2, TP73, TPGS2, TPPP, TRIM23, TRIM32, TRIM38, TRIM41, TRIM52, TRIM56, TRIM74, TRIP11, TRIP13, TSC22D4, TSHZ1, TSLIG3C, TSNARE1, TSPAN17, TTC33, TTC39C, TTC7A, TTL, TUBD1,
UBA7, UBAP1, UBE4B, UNKL, UPF1, UPF2, UQCRH, UQCRQ, URGCP, USP4, USP42, USP48, UTP6, UXT, VAT1L, WASF3, WBP1L, WDR1, WDR4, WDR41, WDR47, WDR55, WDR70, WDR89, WDTC1,
WIPF2, WIPI2, XK, YEATS2, YJEFN3, ZBTB17, ZBTB18, ZBTB34, ZBTB35, ZBTB40, ZBTB44, ZBTB7A, ZC3H11A, ZC4H2, ZCCHC24, ZDHHC2, ZDHHC21, ZDHHC23, ZDHHC7, ZEB1, ZFP14, ZFP36, ZFP62, ZFR, ZFTRAF1,
ZFYVE19, ZMIZ1, ZMYM2, ZNF212, ZNF248, ZNF250, ZNF280B, ZNF3, ZNF322, ZNF397, ZNF441, ZNF473, ZNF485, ZNF493, ZNF503, ZNF512B, ZNF518B, ZNF521, ZNF532, ZNF618, ZNF622, ZNF638, ZNF646, ZNF664, ZNF671,
ZNF692, ZNF696, ZNF718, ZNF785, ZNF816, ZNF823, ZSCAN29, ZSCAN30, ZSCAN9, ZSWIM3

Down-regulated or lower (267):
AARS1, ACVR1B, ADA2, ADAM9, AGXT, ALDH3B1, ANKRD35, ANKRD52, ANXA1, ANXA2, ANXA6, AOC1, AP2B1, APOL4, ARHGEF10L, ARHGEF11, ARHGEF40, ARL4C, ARRB1, ARRB2, ARSD, ASS1, ATP5ME, ATP8B2, BMP2,
C1orf115, CA2, CAPN2, CARD9, CARS1, CBX6, CD101, CD163L1, CD302, CD59, CD70, CD9, CD93, CDHR4, CERCAM, CHFR, CHST2, CISH, CLEC10A, CLEC12A, CLPB, CLSTN1, CLU, CMTM7, COL4A2,
CSF2RB, CST7, CTSG, CTSZ, CX3CR1, CXCL8, CYBRD1, CYP2S1, DENND10, DENND5A, DLX1, DPYD, DPYSL2, DSTN, EBF3, EIF4EBP1, EMILIN2, EMP1, ENPP2, ESYT1, ETS2, EXT2, F13A1, FAM20C, FCER1G,
FCER2, FCGR2A, FCGR3B, FCGRT, FGL2, FIBCD1, FLVCR2, FURIN, FYN, GGT5, GLIPR2, GNS, GPAT4, GPR35, GRAMD1C, GRB10, GRK5, GSDME, H1-0, HCLS1, HEG1, HEXB, HLA-DQB2, HLA-DRA, HLX,
HS6ST1, HSPG2, IDH1, IDS, IFI16, IGFBP2, IL21R, IL7R, ILK, INAFM2, INKA1, IRAK2, IRX3, ITM2C, JPH2, JUP, KCP, KCTD12, KCTD17, LAMP5, LGALS3, LIN7A, LONP1, LRPAP1, LYN,
LYZ, MAD1L1, MAGEF1, MAP4K1, MAPKAPK3, MARVELD1, MCEMP1, MCUB, MGAM2, MGST1, MINDY3, MLKL, MNDA, MPZL1, MTARC1, MUSK, MYADM, MYL12A, MYL9, MYOF, N4BP2L1, NAV3, NCF4, NDC80, NDRG2,
NEU4, NFAM1, NID1, NLRP7, NMT2, OPTN, ORAI2, OSBPL5, OTULINL, PARVB, PEA15, PFKM, PHGDH, PIK3R6, PILRA, PIP4P2, PITPNA, PLAUR, PLEKHO1, PLIN2, PLXND1, POFUT1, PPP1R14C, PPP1R15A, PRKCD,
PRNP, PROCR, PROK2, PRRT4, PRSS57, PSTPIP1, PTCH1, PTGR1, PTMS, PTP4A3, PUDP, PVR, PXMP2, PYCR3, QPRT, QSOX1, RAB13, RAB31, RAB37, RASGRF1, RBM47, RCN1, RFLNB, RFTN1, RHOU,
RIN3, RUNX3, S100A11, S100A8, SARS1, SEPSECS, SERPINB1, SERPINH1, SESN3, SFXN5, SGPP1, SH3BP5, SHCBP1, SIGLEC7, SLC1A4, SLC28A3, SLC39A8, SLCO3A1, SMKR1, SNX20, SOCS2, SORT1, SPARC, SPINT2, STC2,
STON1, STON1-GTF2A1L, STXBP1, SV2A, SWAP70, SYT12, TBC1D16, TBC1D30, TESC, TJP2, TLR4, TMEM255A, TNFSF13B, TOR3A, TOX4, TPM4, TREML2, TRIM16, TRIQK, TSHZ3, TSPOAP1, TUBA1A, TWSG1, UBB, USP22,
USP48, VAT1, VCAN, VIM, VIT, VPS35L, WARS1, WSB2, XBP1, YARS1, YBX3, ZKSCAN2, ZNF117, ZNF185, ZNF28, ZNF286A, ZNF850

Set: GSE185519 4 V 0 GILTERITINIB HUMAN
Study: GSE185519
